PAX7 OE H9 HUMAN GSE98976 MESOD RNASEQ DOWN
Homo sapiens, ChEA3 benchmark signatures

Content: genes that go down after a single transcription factor is knocked out, knocked down or overexpressed (GEO study)

Genes (318):
AASS ABHD12B ACTB ACTC1 ACTN1 ADAM19 ADAM9 ADAMTS1 ADGRL2 AHCY AHCYL1 ANKRD1 ANKS1A ANXA1 ARHGAP29 ATP10D ATXN3 AXL B4GALT1 BCAT1 BLOC1S6 CADM1 CALB1 CAPN2 CAPN6
CAVIN1 CCDC14 CCND2 CCNE1 CD24 CD63 CD9 CDKN1C CEBPZ CGA CLDN6 CLIC4 CNOT1 COBLL1 COL12A1 COL18A1 COL1A1 COL1A2 COL3A1 COL5A1 COL6A1 COL6A2 COL6A3 CRIPTO CSE1L
CTNNB1 CTPS1 CTSC CTSL CTSV CYP19A1 DDX21 DDX3X DNMT3B DOCK9 DPPA4 DPYSL3 DSG2 DSP ECPAS EEF1A1 EEF1A1P5 EEF1B2 EEF1G EEF2 EIF2S3 EIF3CL EIF3E EIF3J EIF4A1
EIF4B EIF4G1 EIF4G2 EIF5 EIF5A EIF6 ENO1 ENPEP EPAS1 ERVV-2 ERVW-1 EZR F11R FANCI FBLN1 FGFR1 FHDC1 FLNB FLNC FLT1 FN1 FST FZR1 G3BP1 GABRP
GATA2 GATA3 GJA1 GNL3 HAND1 HAPLN1 HELLS HEY1 HHLA1 HMGA1 HMGCS1 HNRNPA1 HNRNPU HSD3B1 HSP90AB1 HSPA5 HSPA9 HSPD1 IARS1 IGFBP3 IGFBP5 INPP5F IPO5 ITGA2 ITGA6
ITPRID2 IVNS1ABP JARID2 KDM1A KIAA1217 KIAA1328 KLF6 KPNB1 KRT18 KRT19 KRT7 KRT8 L1TD1 LARP7 LARS1 LDHB LIFR LIMA1 LIN28A LRATD2 LRP2 LRPPRC LRRK1 LUM LYN
MACF1 MAN2A1 MAT2A MBNL3 MCM3 MCM4 MEST MIPOL1 MMP2 MT-ND4 MT-ND4L MT-ND5 MT-ND6 MT1X MTATP6P1 MTRNR2L1 MTRNR2L12 MYLK NAA15 NAA50 NABP1 NASP NHERF1 NID2 NLN
NLRP2 NOLC1 NPIPB3 NPM1 NR6A1 NUCLEOLIN NUDT4 NUFIP2 OGA PABPC1 PAICS PAPOLA PAPPA2 PARP1 PAWR PDIA3 PERP PFKP PFN1 PGF PHC1 PHGDH PLBD2 PLEC PLIN2
PLS3 POLR2B POU5F1 PPM1B PPP1CB PRKDC PROSER1 PRRC2C PRSS23 PRTG PSIP1 PTGES3 PTMA PTN PTPRZ1 RAB11A RAB11FIP1 RAB31 RABGGTB RACK1 RAN RAP1B RBM25 RHOU RIMKLB
RPL11 RPL13A RPL15 RPL19 RPL3 RPL36AL RPL4 RPL5 RPL6 RPL7 RPLP0 RPLP1 RPLP2 RPS11 RPS18 RPS2 RPS27A RPS3 RPS3A RPS4X RPS6 RPS8 RPSA S100A11 SDC4
SEMA5A SEMA6A SEPHS1 SERBP1 SERINC5 SERPINB9 SERPINE1 SESN3 SET SFPQ SFRP1 SLC16A1 SLC22A5 SLC2A1 SLC2A3 SLC40A1 SLC7A2 SMARCA5 SMC3 SNAI2 SOD2 SPARC SPCS3 SQSTM1 SRRM2
SRSF1 SRSF5 STS SYNCRIP SYNE2 TACC1 TAF1D TAGLN TARS1 TBC1D8B TDRP TERF1 TFAP2A TFPI TFRC TGFBI TGM2 THBS1 TIMP3 TMSB4X TNC TNFRSF21 TNPO1 TOX4 TPM4
TPT1 TRIM24 TRIM71 TRPM7 TSR1 TUBA1B TUBA1C TUBB2A UBE2J1 UGP2 UNG USP44 USP9X VTCN1 WSB1 YTHDF1 ZFP42 ZNF121
